BRD-K16485616_S1122_HEPG2_6.0_h_10.0_um
Homo sapiens, Harmonizome dataset LINCS L1000 CMAP Signatures of Differentially Expressed Genes for Small Molecules

Set type: small molecule perturbation
Association: gene-small molecule associations by differential expression of gene following small molecule perturbation
Measurement: gene expression by L1000 assay

Increased expression (76):
1060P11.3, ADA2, ADIRF, ANXA1, AOX1, BCL6, C1QA, C1QB, C3AR1, C7, CCL20, CD14, CD24, CHGB, CLEC7A, COL1A2, COL21A1, CPM, CPVL, CRP, CSTA, DEFB1, DUSP1, E2F2, EPAS1,
EPHX1, ESR1, ETS2, FMO3, FOSB, FXYD6, GALNT12, GC, GPX3, GREB1, H2AC6, H2BC5, HERPUD1, IFITM1, IGF2BP3, IGFBP3, INPP1, KCNK3, KRT15, KRT19, KRT23, LCN2, LGALS3, LST1, NGRN,
NMU, NPTX2, NT5E, OLFM1, OLFM4, PDGFRA, PELI1, PID1, PLAAT1, PLAT, PTN, RAMP1, RGCC, RGS10, SCGB1D2, SCGB2A1, SERPINA1, SFRP1, SLC3A1, STC1, STMN2, SUSD4, SYT1, TACSTD2, TFPI2,
TRHDE

Decreased expression (38):
- ABL1 (ABL proto-oncogene 1, non-receptor tyrosine kinase)
- AK4 (adenylate kinase 4)
- ARL6IP1 (ARL6 interacting reticulophagy regulator 1)
- ATF5 (activating transcription factor 5)
- ATMIN (ATM interactor)
- AUTS2 (activator of transcription and developmental regulator AUTS2)
- BMI1 (BMI1 proto-oncogene, polycomb ring finger)
- CANT1 (calcium activated nucleotidase 1)
- CASP7 (caspase 7)
- CD69 (CD69 molecule)
- CDC25A (cell division cycle 25A)
- CHL1 (cell adhesion molecule L1 like)
- CHPT1 (choline phosphotransferase 1)
- CLIC4 (CLIC family member 4)
- CNOT7 (CCR4-NOT transcription complex subunit 7)
- DLC1 (DLC1 Rho GTPase activating protein)
- ECI2 (enoyl-CoA delta isomerase 2)
- FOSL1 (FOS like 1, AP-1 transcription factor subunit)
- GALNT10 (polypeptide N-acetylgalactosaminyltransferase 10)
- ID2 (inhibitor of DNA binding 2)
- JMJD6 (jumonji domain containing 6, arginine demethylase and lysine hydroxylase)
- LAMC1 (laminin subunit gamma 1)
- LYPLA1 (lysophospholipase 1)
- MALT1 (MALT1 paracaspase)
- MARCKSL1 (MARCKS like 1)
- MTUS1 (microtubule associated scaffold protein 1)
- NAA15 (N-alpha-acetyltransferase 15, NatA auxiliary subunit)
- NRIP1 (nuclear receptor interacting protein 1)
- NUP62 (nucleoporin 62)
- PALB2 (partner and localizer of BRCA2)
- PCM1 (pericentriolar material 1)
- PLK1 (polo like kinase 1)
- RNMT (RNA guanine-7 methyltransferase)
- RSAD1 (radical S-adenosyl methionine domain containing 1)
- SMAD1 (SMAD family member 1)
- SRP72 (signal recognition particle 72)
- TLCD3A (TLC domain containing 3A)
- TMEM97 (transmembrane protein 97)
